Organism: Homo sapiens
Source: Enrichr library LINCS L1000 Chem Pert
Set type: genes differentially expressed after treatment with a drug or compound
Resource: https://clue.io/

Up-regulated or higher (60):
ABLIM1, ACKR3, AGR2, ASPN, BNIP3L, CCNG2, CD59, CEACAM6, CRISP3, CTSK, CYFIP2, DCN, DSG2, DSP, DUSP5, ERBB2, FHL1, FOXO4, GOLGA8A, GPNMB, GSTM3, GSTZ1, HSD17B11, IFITM1, IMPDH2,
ITGB5, KRT19, KRT7, LTBP3, LUM, LY6E, MFAP5, MTUS1, MYC, NRIP1, PAN2, PDCD4, PFKFB3, PIP, PPIC, PTGIS, PYGL, QDPR, RBPMS, RETREG1, SCD, SCGB1D2, SCGB2A2, SCUBE2, SELENOP,
SLC1A1, SLC39A6, SMAD3, SMARCC1, TFAP2B, TFF1, TIMP2, WSB1, YPEL5, ZFP36L2

Down-regulated or lower (51):
- AOC1 (amine oxidase copper containing 1)
- ARL4C (ARF like GTPase 4C)
- AURKA (aurora kinase A)
- BAG2 (BAG cochaperone 2)
- C6orf62 (chromosome 6 open reading frame 62)
- CA1 (carbonic anhydrase 1)
- CDC20 (cell division cycle 20)
- CFAP20 (cilia and flagella associated protein 20)
- COTL1 (coactosin like F-actin binding protein 1)
- CSTA (cystatin A)
- CX3CR1 (C-X3-C motif chemokine receptor 1)
- CXCL5 (C-X-C motif chemokine ligand 5)
- DKK1 (dickkopf Wnt signaling pathway inhibitor 1)
- DLK1 (delta like non-canonical Notch ligand 1)
- ENC1 (ectodermal-neural cortex 1)
- ENOPH1 (enolase-phosphatase 1)
- EPHA3 (EPH receptor A3)
- GCLM (glutamate-cysteine ligase modifier subunit)
- GPM6B (glycoprotein M6B)
- HBEGF (heparin binding EGF like growth factor)
- HEY1 (hes related family bHLH transcription factor with YRPW motif 1)
- HOPX (HOP homeobox)
- HSPB8 (heat shock protein family B (small) member 8)
- JMJD6 (jumonji domain containing 6, arginine demethylase and lysine hydroxylase)
- KLK6 (kallikrein related peptidase 6)
- LGALS1 (galectin 1)
- LRRC17 (leucine rich repeat containing 17)
- LTF (lactotransferrin)
- MDK (midkine)
- ME1 (malic enzyme 1)
- MSMB (microseminoprotein beta)
- NQO1 (NAD(P)H quinone dehydrogenase 1)
- PCDH9 (protocadherin 9)
- RAB5IF (RAB5 interacting factor)
- RBP1 (retinol binding protein 1)
- RGCC (regulator of cell cycle)
- RHEB (Ras homolog, mTORC1 binding)
- RHOBTB3 (Rho related BTB domain containing 3)
- S100A2 (S100 calcium binding protein A2)
- S100A6 (S100 calcium binding protein A6)
- S100A8 (S100 calcium binding protein A8)
- SCRG1 (stimulator of chondrogenesis 1)
- SDC2 (syndecan 2)
- SERPINA1 (serpin family A member 1)
- SPINK5 (serine peptidase inhibitor Kazal type 5)
- TBX2 (T-box transcription factor 2)
- TCF21 (transcription factor 21)
- TMEM100 (transmembrane protein 100)
- TPSAB1 (tryptase alpha/beta 1)
- TPSB2 (tryptase beta 2)
- VGLL4 (vestigial like family member 4)

Gene list: LJP007 MCF7 24H-GSK-1059615-0.37
